Organism: Homo sapiens
Source: PROGENy, expression response to pathway perturbation

Most responsive genes, best first:
1. Up: BMP4, SIGLEC6, NPY2R, CSF3R, KRT23, MSX1, RNF43, CYP24A1, BMP7, NTF3, FGD2, ANKRD1, FOXJ2, KIF26B, RUBCNL, KLK10, CACNA1E, LY86, ANO2, SBSPON, GFRA2, MSX2, SNTB1, RBMS2, C2CD3, IRS1, SNCAIP, ZNF613, ARL4C, CAMK1D, RAP2B, HOXB3, B3GNT2, KLHL4, C4BPB, PRDM5, IL12RB1, MAB21L4, ZNF701, UPK1B, DLX5, GNG11, BNC1, ZNF230, LPAR2, TRMT2B, ZNF43, ITGB7, HIRA, DESI2, EYA4, MSI1, ZFP30, MSH3, CD244, IGF1, TPH1, LGALS14, IL1RL1, SEC31B, HOXB5, AIRE, ZNF45, CD48, ZNF552, RNASEH2B, IGFBP1, ANKMY1, SLC2A9, CD37, RNASE2, LPAR1, RNASE3, PTGER2, TLL1, MMACHC, TOM1L2, TRAF6, MAPK9, OLFML3, CD4, SCARA3, S1PR1, HOXA2, FYB1, TIAL1, MYOM1, AXL, ZNF10, SH3BP4, CD84, TAS2R10, PAPPA, TMPRSS3, PAX6, CH25H, ROR1, GK2, AVP, KISS1, TMEM62, CRNN, ST7L, POFUT1, KIF1A, STX18, MAP4K1, DNASE2, SLC4A5, DAPP1, BDH1, OVGP1, SLC8A1, CEP112, CPS1, SMG9, TNS4, NDP, PKP2, SGPL1, NCF2, EXOSC10, PFDN4, PTPN2, RNF186, ING3, VAV1, IGFLR1, ICE2, CNTFR, MTUS2, EDN1, FGF4, CLDN10, BRME1, ERVMER34-1, SPTSSA, ID2B, GGA3, HOXB1, NT5M, ABCA7, PDE1B, NCKAP1L, RHOBTB3, L2HGDH, UCP2, ENO3, CSNK2A2, TNNT3, NCF4, MUTYH, PALS1, PYGO1, GDAP1L1, NEUROD4, ECI1, ABHD6, TAS2R4, PRSS21, THG1L, PNLIPRP1, CUBN, GMPS, CRYBA2, LSM8, TYROBP, TCP11L1, ZNF222, PECAM1, DGKE, MMP24, ESRP1, TRAF3IP3, ODR4, CST8, SSR3, SERPINB5, P2RX1, GEMIN7, OTULINL, ZNF226, RAB3B, NSUN3, TSPAN8, ZDHHC18, PPFIBP1, VGLL1, ADGRL3, VPS51, NAP1L1, PABPC3, S100P, PCP4, MALT1, RPL15, KCNAB1, EDA2R, FAN1, BTF3, RPL11, SLC6A2, ZFAND1, ADA2, ATP5PB, FAM110B, HOXB2, OVOL1, UCP1, PSTPIP2, ABO, ERN2, FTSJ1, ZNF442, EFCC1, SMAD2, DPH5, MYO19, ZNF426, ANKRD26, VSX1, CMKLR1, YARS2, PAN2, ACTR1B, MTIF2, FCAR, CDH2, PTCD2, AGTPBP1, NUDT13, DUS4L, KCNA10, DENND1C, GPHN, NR2F2, POPDC2, MMP20, FGL2, DRD2, ZNF804A, PLEKHG6, HYI, LBH, RIN3, ELF5, AKAP5, PDGFC, FKBP10, LRPPRC, PDE8A, ANAPC10, GTPBP3, C8A, MUS81, KCND3, TAS2R3, HEXB, BMP5, XK, HAO1, GNAT2, TCF7, PPP1R14D, PSORS1C2, THAP10, CDK5RAP3, ELAC1, HOXD12, CFAP70, CCNB1IP1, IRF2BP1, MTHFD2L, DLG1, FZD9, AP5S1, TEAD4, SMUG1, PRG3
2. Down: FGF20, FGF3, ALOX12, SYT12, SLC7A8, GPR22, TCTN2, PLA2R1, CPLX2, SFRP5, SYK, ZNF385D, TDRKH, TSHZ2, FOXF1, OLFM4, AVPR1A, RASGRP2, CLDN4, ASB4, KCNJ10, APBB1, KCNJ5, ANGPT1, TBXT, GNAO1, TLE4, NCAM1, PIEZO2, WFDC2, FASLG, SEL1L3, CP, HUNK, FOXO4, IL36A, BCORL1, CDX2, IL17RC, PTGFR, SLC45A2, SLC17A1, RIMBP2, PLPPR3, CLTC, VPS26A, HTR2A, SYT2, LRP2, RNF128, ITGB3, UBE2Z, DSG1, ERG, SLC5A1, CHRNB4, SEMA6D, EPB41L4A, NTRK2, RPS6KA5, MARCHF8, EPS8L1, WT1-AS, CTF1, NPY5R, GLT8D2, CNGA1, RHOH, EXTL3, DMPK, ECE1, B3GALT5, FHL1, LAT2, CACNG2, FNDC4, OPN1SW, RETREG3, WDTC1, TNIK, POU2F3, PTAFR, TACR1, SLC15A1, TEAD3, PC, HBP1, SLC9A5, CD53, DHCR7, OTUD7B, TF, MAGI1, CAPN1, BCAP31, LRRTM2, GMEB1, SLC2A5, PI15, SIRT4, CRYGD, ATP6V1B1, DBN1, CD82, PIM2, F2RL3, ZBTB7A, CD22, BBX, THRB, PYY, CTNNA3, EDA, RLBP1, HCN2, PIP5K1C, TMCC2, GSN, CKMT2, SNCG, RREB1, NEK3, RTF1, MYCNOS, TLN1, KIF13B, TSC22D4, CTNNB1, LINC00474, SLC38A3, OSBP, LIME1, ELF3, EPB41L2, CRISP3, TIAM1, TRPV2, LZTFL1, PLXNB3, PIP4K2C, PLIN3, USP20, DHRS7, ESYT1, BCL2L11, GATM, ATP6V0A4, ARSA, BAHD1, NBEA, FSHB, BICDL1, NR2F6, KCNK15, ETV5, PNLIPRP2, GPR18, WFDC8, B3GALT4, CRYZ, UNC45A, ETS2, GLCE, DGKG, FBXO3, HAND1, COL11A2, PIK3CD, SLC2A2, CHMP7, AKAP10, BTBD3, AHSP, RGN, SRSF4, FCRL2, PRKCG, MFSD9, BAHCC1, PLEKHS1, CHI3L1, GMFG, ABCD1, OAT, IL12A, TGFBR1, EFNB1, SUN2, OR10H3, MAGEA11, MVK, MINDY1, KLHL41, CCR1, ATP7B, MUC13, IRF4, PWWP3A, SLC17A4, PIP4K2B, SLC6A16, PDCL, RAB11B, KIAA0513, HERPUD1, SLC26A4, SNTB2, CHPF, FGF9, NECTIN1, PRKD2, BAIAP3, FAM32A, PCDHB6, ISYNA1, INSIG1, KBTBD4, NR3C2, HSPA4L, DIRAS2, ZNF135

Pathway: WNT